# AT7519_COLO 205

Organism: Homo sapiens
Source: Harmonizome dataset Tahoe Therapeutics Tahoe 100M Perturbation Atlas
Set type: drug perturbation
Association: gene-drug perturbation associations by differential expression of gene following drug perturbation
Measurement: gene expression by RNA-seq

AT7519 perturbation in COLO 205 cell line (Tahoe Therapeutics)

Increased expression (100):
- MBNL2 (muscleblind like splicing regulator 2)
- B2M (beta-2-microglobulin)
- BTBD9 (BTB domain containing 9)
- CHST11 (carbohydrate sulfotransferase 11)
- GMDS (GDP-mannose 4,6-dehydratase)
- ZMYND8 (zinc finger MYND-type containing 8)
- TRIO (trio Rho guanine nucleotide exchange factor)
- EXT1 (exostosin glycosyltransferase 1)
- NCKAP5 (NCK associated protein 5)
- EPSTI1 (epithelial stromal interaction 1)
- ITGA6 (integrin subunit alpha 6)
- PARP14 (poly(ADP-ribose) polymerase family member 14)
- EGLN3 (egl-9 family hypoxia inducible factor 3)
- RAD51B (RAD51 paralog B)
- LCN2 (lipocalin 2)
- LRBA (LPS responsive beige-like anchor protein)
- ZKSCAN1 (zinc finger with KRAB and SCAN domains 1)
- SPATA13 (spermatogenesis associated 13)
- SPATS2L (spermatogenesis associated serine rich 2 like)
- ARHGAP26 (Rho GTPase activating protein 26)
- LPP (LIM domain containing preferred translocation partner in lipoma)
- FUT8 (fucosyltransferase 8)
- SH3PXD2A (SH3 and PX domains 2A)
- MECOM (MDS1 and EVI1 complex locus)
- PRKCA (protein kinase C alpha)
- DST (dystonin)
- P4HA1 (prolyl 4-hydroxylase subunit alpha 1)
- CALR (calreticulin)
- ATXN1 (ataxin 1)
- MACC1 (MET transcriptional regulator MACC1)
- UBR2 (ubiquitin protein ligase E3 component n-recognin 2)
- ATP10B (ATPase phospholipid transporting 10B (putative))
- TSC22D1 (TSC22 domain family member 1)
- OAS1 (2'-5'-oligoadenylate synthetase 1)
- FNDC3B (fibronectin type III domain containing 3B)
- TMC5 (transmembrane channel like 5)
- ZBTB20 (zinc finger and BTB domain containing 20)
- RBM47 (RNA binding motif protein 47)
- AKAP13 (A-kinase anchoring protein 13)
- NEDD9 (neural precursor cell expressed, developmentally down-regulated 9)
- NAALADL2 (N-acetylated alpha-linked acidic dipeptidase like 2)
- OARD1 (O-acyl-ADP-ribose deacylase 1)
- SNTB1 (syntrophin beta 1)
- RNF213 (ring finger protein 213)
- SLC22A23 (solute carrier family 22 member 23)
- FOXP1 (forkhead box P1)
- MX1 (MX dynamin like GTPase 1)
- DGKH (diacylglycerol kinase eta)
- PARP8 (poly(ADP-ribose) polymerase family member 8)
- IGF1R (insulin like growth factor 1 receptor)
- FNDC3A (fibronectin type III domain containing 3A)
- PTK2 (protein tyrosine kinase 2)
- INPP4B (inositol polyphosphate-4-phosphatase type II B)
- BABAM2 (BRISC and BRCA1 A complex member 2)
- CANX (calnexin)
- CCNL1 (cyclin L1)
- ZNF292 (zinc finger protein 292)
- LPCAT1 (lysophosphatidylcholine acyltransferase 1)
- UTRN (utrophin)
- PADI1 (peptidyl arginine deiminase 1)
- CDHR2 (cadherin related family member 2)
- HSP90B1 (heat shock protein 90 beta family member 1)
- PATJ (PATJ crumbs cell polarity complex component)
- LDLRAD4 (low density lipoprotein receptor class A domain containing 4)
- KRT8 (keratin 8)
- SMAD3 (SMAD family member 3)
- SOD2 (superoxide dismutase 2)
- XDH (xanthine dehydrogenase)
- ADAM10 (ADAM metallopeptidase domain 10)
- DUSP16 (dual specificity phosphatase 16)
- PAN3 (poly(A) specific ribonuclease subunit PAN3)
- ARHGEF38 (Rho guanine nucleotide exchange factor 38)
- ALPK1 (alpha kinase 1)
- UBAC2 (UBA domain containing 2)
- ETV6 (ETS variant transcription factor 6)
- LMO7 (LIM domain 7)
- TSHZ2 (teashirt zinc finger homeobox 2)
- TMED2 (transmembrane p24 trafficking protein 2)
- P4HB (prolyl 4-hydroxylase subunit beta)
- AP3B1 (adaptor related protein complex 3 subunit beta 1)
- RALGAPA2 (Ral GTPase activating protein catalytic subunit alpha 2)
- FNIP1 (folliculin interacting protein 1)
- GRK3 (G protein-coupled receptor kinase 3)
- TRERF1 (transcriptional regulating factor 1)
- SORBS1 (sorbin and SH3 domain containing 1)
- MCTP2 (multiple C2 and transmembrane domain containing 2)
- ABCA1 (ATP binding cassette subfamily A member 1)
- SYT1 (synaptotagmin 1)
- MYO10 (myosin X)
- SAMD4A (sterile alpha motif domain containing 4A)
- DSPP (dentin sialophosphoprotein)
- DYNC2I1 (dynein 2 intermediate chain 1)
- TBC1D22A (TBC1 domain family member 22A)
- NCALD (neurocalcin delta)
- ERBB3 (erb-b2 receptor tyrosine kinase 3)
- KIF16B (kinesin family member 16B)
- GPCPD1 (glycerophosphocholine phosphodiesterase 1)
- TCF7L2 (transcription factor 7 like 2)
- PTPRJ (protein tyrosine phosphatase receptor type J)
- B4GALT5 (beta-1,4-galactosyltransferase 5)

Decreased expression (100):
- TPT1 (tumor protein, translationally-controlled 1)
- EGR1 (early growth response 1)
- ANXA2 (annexin A2)
- INTS6 (integrator complex subunit 6)
- GAPDH (glyceraldehyde-3-phosphate dehydrogenase)
- PLSCR2 (phospholipid scramblase 2)
- PTMA (prothymosin alpha)
- PERP (p53 apoptosis effector related to PMP22)
- RPL35A (ribosomal protein L35a)
- TM4SF1 (transmembrane 4 L six family member 1)
- CYP3A5 (cytochrome P450 family 3 subfamily A member 5)
- RPL34 (ribosomal protein L34)
- RPS6 (ribosomal protein S6)
- VCL (vinculin)
- IFI6 (interferon alpha inducible protein 6)
- ZSWIM6 (zinc finger SWIM-type containing 6)
- TM4SF19 (transmembrane 4 L six family member 19)
- LOC112694756 (uncharaterized LOC112694756)
- HLA-C (major histocompatibility complex, class I, C)
- RPL23 (ribosomal protein L23)
- ERN1 (endoplasmic reticulum to nucleus signaling 1)
- RPLP1 (ribosomal protein lateral stalk subunit P1)
- RHOBTB3 (Rho related BTB domain containing 3)
- BAIAP2L1 (BAR/IMD domain containing adaptor protein 2 like 1)
- EZR (ezrin)
- MCL1 (MCL1 apoptosis regulator, BCL2 family member)
- LAMA4 (laminin subunit alpha 4)
- S100A10 (S100 calcium binding protein A10)
- TMSB10 (thymosin beta 10)
- AREG (amphiregulin)
- HNRNPA2B1 (heterogeneous nuclear ribonucleoprotein A2/B1)
- HLA-B (major histocompatibility complex, class I, B)
- ACTN4 (actinin alpha 4)
- YWHAZ (tyrosine 3-monooxygenase/tryptophan 5-monooxygenase activation protein zeta)
- RPLP0 (ribosomal protein lateral stalk subunit P0)
- SQSTM1 (sequestosome 1)
- JUN (Jun proto-oncogene, AP-1 transcription factor subunit)
- SCD (stearoyl-CoA desaturase)
- SLC38A1 (solute carrier family 38 member 1)
- NABP1 (nucleic acid binding protein 1)
- HMGB1 (high mobility group box 1)
- ACTG1 (actin gamma 1)
- YWHAB (tyrosine 3-monooxygenase/tryptophan 5-monooxygenase activation protein beta)
- S100A6 (S100 calcium binding protein A6)
- RPL19 (ribosomal protein L19)
- EIF1 (eukaryotic translation initiation factor 1)
- HCN1 (hyperpolarization activated cyclic nucleotide gated potassium channel 1)
- RPS24 (ribosomal protein S24)
- NCOA7 (nuclear receptor coactivator 7)
- PLA2G2A (phospholipase A2 group IIA)
- S100A11 (S100 calcium binding protein A11)
- PKM (pyruvate kinase M1/2)
- RPL12 (ribosomal protein L12)
- VPS37B (VPS37B subunit of ESCRT-I)
- KPNB1 (karyopherin subunit beta 1)
- TRIP12 (thyroid hormone receptor interactor 12)
- STAT3 (signal transducer and activator of transcription 3)
- RPL7L1 (ribosomal protein L7 like 1)
- FTH1 (ferritin heavy chain 1)
- RTN4 (reticulon 4)
- KLF6 (KLF transcription factor 6)
- RABGEF1 (RAB guanine nucleotide exchange factor 1)
- RPL30 (ribosomal protein L30)
- FOXO3 (forkhead box O3)
- TNFRSF10B (TNF receptor superfamily member 10b)
- IER3 (immediate early response 3)
- SERINC5 (serine incorporator 5)
- RPS27 (ribosomal protein S27)
- ARPC2 (actin related protein 2/3 complex subunit 2)
- USP53 (ubiquitin specific peptidase 53)
- TSC22D2 (TSC22 domain family member 2)
- STAU1 (staufen double-stranded RNA binding protein 1)
- RPS19 (ribosomal protein S19)
- RPS25 (ribosomal protein S25)
- POU2F2 (POU class 2 homeobox 2)
- SHOC2 (SHOC2 leucine rich repeat scaffold protein)
- ANKRD12 (ankyrin repeat domain 12)
- HSPH1 (heat shock protein family H (Hsp110) member 1)
- RSAD2 (radical S-adenosyl methionine domain containing 2)
- SLC25A25 (solute carrier family 25 member 25)
- UBAP2 (ubiquitin associated protein 2)
- ANKRD10 (ankyrin repeat domain 10)
- RPLP2 (ribosomal protein lateral stalk subunit P2)
- ERRFI1 (ERBB receptor feedback inhibitor 1)
- VOPP1 (VOPP1 WW domain binding protein)
- JUP (junction plakoglobin)
- HLA-A (major histocompatibility complex, class I, A)
- PIBF1 (progesterone immunomodulatory binding factor 1)
- NACA (nascent polypeptide associated complex subunit alpha)
- GPRC5A (G protein-coupled receptor class C group 5 member A)
- PLEKHM1 (pleckstrin homology and RUN domain containing M1)
- GLO1 (glyoxalase I)
- RPS11 (ribosomal protein S11)
- LIMA1 (LIM domain and actin binding 1)
- RPL35 (ribosomal protein L35)
- XRCC5 (X-ray repair cross complementing 5)
- TFF3 (trefoil factor 3)
- ARMH4 (armadillo like helical domain containing 4)
- RRBP1 (ribosome binding protein 1)
- STX5 (syntaxin 5)
